Organism: Homo sapiens
Source: Harmonizome dataset LINCS L1000 CMAP CRISPR Knockout Consensus Signatures
Set type: gene perturbation
Association: gene-gene associations by differential expression of gene A following perturbation of gene B
Measurement: gene expression by L1000 assay

Increased expression (250):
PAK1, NTS, ACAT2, CEMIP, ARID4A, GAPDH, SCNN1A, LEFTY1, ADD3, MAP2K6, CDH1, TFF3, MOXD1, CXADR, NRN1, CLNS1A, STEAP1, CD200, CEACAM5, SERPINA1, CLEC11A, PTGS2, ADH5, WFDC2, ASCL1,
MBD1, MMP12, FAR2, DCK, ATP10B, SPINK5, GPA33, CCL20, SKIC8, CADM1, TYRP1, RPS4Y1, SLC35A5, ECI2, F2R, FAM162A, MAGT1, RGS10, DHRS3, DACH1, PRKCQ, AURKB, F2RL1, FABP1, PCYOX1L,
FCGBP, CDC42, TCF7, NUDT21, NREP, HSD11B2, PCSK1, FYB1, ASH2L, ZNF189, ANKS1B, SGPP1, PITX3, GUCY2C, PADI2, ZNF721, NPM1, IGFBP2, PDIA3, VIL1, UGT2B17, SET, GINS1, ACAA2, ERLIN2,
PITPNC1, ATP8B1, THAP12, LMNB1, BCL11A, IFT52, CPB1, KRCC1, DMAC2L, CARHSP1, CEACAM7, CLCA1, AGTPBP1, LRP4, RCN2, GCA, ESD, RLN1, GEMIN2, TMEM38B, LPXN, TOMM20, PSAT1, EPHB2, APIP,
ERAP2, SORD, HADHA, PBK, AAMDC, CLDND1, TUBA1A, CCNA2, POPDC3, GSTA4, ADORA2B, SIRT3, HAL, PTTG1, SSR1, CST3, RAD23B, RETREG1, PIGP, RRM1, PUF60, TWSG1, GNAI1, NPTX2, NEDD9,
UCHL1, SRSF6, RUBCNL, PIMREG, POLE2, LANCL1, YIPF5, BEX1, CAPRIN1, FKBP3, ATP5MC2, SELL, NUCKS1, GLO1, SEC23A, NDRG1, EIF3K, TFDP1, WASHC3, SCAMP1, CACNA2D2, TP53I3, IL1R2, LSM5, PRR5L,
GGH, LEF1, LORICRIN, PRKRA, COX4I1, GNAQ, RFC2, SPC25, PLLP, DIAPH2, TARBP1, RNF167, OPHN1, DDHD2, KHDRBS3, NHS, EXOC5, SPARC, ATRAID, DEFA6, CYP2B6, DEGS1, MAL, EPS8L3, DHCR7,
RBM3, PRKACB, NMU, PLS3, ARL3, ANO10, ZBTB18, PIGC, ROBO1, NDP, NUP37, CNIH1, CEBPA, DCXR, RPA3, SCG5, ME2, CCNG1, GTPBP8, NUBPL, MUC2, CGRRF1, EIF3M, U2AF1, HOXC6,
NAP1L1, CNOT8, CAPZB, PCP4, DLGAP5, ADGRE1, GMDS, SERPINB6, THYN1, PRKDC, NOX1, SPON1, GLIPR1, RPP40, RIOX2, ATP5PD, ARHGAP15, ALDOC, PTPRN2, CDKN3, GINS2, DHFR, IL10RB, PLGRKT, SH3YL1,
CIT, TPGS2, RRAGA, SLC2A3, NSG1, DYRK4, ATP5F1C, ZW10, LSM2, MANF, BIRC5, CCNI, ARPC3, GNG4, RNF144A, CDCA3, HOXB5, ENO2, PI3, HNRNPA3, NELL2, LAPTM4B, SDF2L1, TNFAIP3, MECOM

Decreased expression (248):
SSBP2 DNAJA3 DUSP5 KRT7 IFI27 FABP4 APOD IFI6 NEAT1 IFI44L PPP1R3C CXCL9 PMP22 PLAAT3 LTF IFIT1 RND3 RNASE1 AQP3 H2AC6 CXCL10 CRYAB CXCL13 AZGP1 HSPB8
KRT14 H2BC12 H2BC5 MET H1-2 C1QA GPNMB ADIRF ISG15 C1QB HSPA1A CYP1B1 POU2AF1 GBP1 BST2 FKBP11 GPX3 STK26 PXDC1 ALOX5 SERPING1 KRT17 RHOBTB3 IRS1 VTCN1
TM4SF1 CXCL11 SPRED2 TPSAB1 GPRC5A IFI44 RIN2 CNOT4 PLXNB2 HOPX TNFSF10 CD14 IRF7 HNMT AMDHD2 CCL8 S100A9 PARP12 CRISP3 GADD45A PLK2 AKAP8 APOL1 JCHAIN RSAD2
AMOTL2 TFPI TPD52L1 WASL RAPGEF2 KANK1 FNDC3B MX1 IFIT3 CFD MEIS2 IRF9 SLC38A1 DMXL2 AIM2 AGRN PLBD1 RAB8A SMURF1 LY6E WASHC4 TGM2 RRAGD KAT2B ANXA3
SCPEP1 LDOC1 S100A8 ATP5MF CD40 MX2 KYNU PLAAT4 PLPP3 PROM1 CLU CASP10 CPA3 SCGB2A2 IDO1 PRSS23 PEG10 GRN CHST15 SEC14L1 GAREM1 COMT SCGB1D2 TRIP6 OAS1
KRT15 PILRB MAP7 DEPP1 MGLL MAPK6 HTRA1 SH3BGRL KAZN TSPAN4 TENT5A HERC5 BASP1 TYMP STAT1 TNS3 SOX9 LIMCH1 EGR1 MYC ATF3 ZNF512B RUBCN CXCR4 PLTP
TMEM140 NPC1 POSTN TUFT1 PERP NUPR1 DNAJC2 AKAP8L CD163 IFIT2 L1CAM LAMA5 ITGB4 CTSA ARHGAP29 RAB9A H2BC9 ADARB1 TES PDGFD HSD17B2 S100A4 SLC24A3 RHOD PDE8B
DCLK1 CTSD RNF6 G0S2 EGFL6 PSCA RFTN1 XAF1 MITF CFB IER5 OAS2 DCN CEBPB REXO2 AKAP9 TACSTD2 FN1 ELF5 CCL2 GNG11 GBP2 TAP1 TLR4 ARPP19
CDK17 BTG1 GSDMB IFI35 SLC1A3 SCRG1 MIR22HG PDGFC SRC SGK1 COL11A1 CDKN1A TNFRSF17 GOLGA4 KRT16 ITGA3 TSC22D2 ZIC1 TRIB1 TLK2 MT1M MTCL1 USP25 EFHD1 KANK2
CCL13 LMNA VPS37B SASH1 WARS1 DEPTOR TDO2 TSPAN13 NXN TNFAIP2 AHR TBC1D9 EMP3 PFKM NACC2 LHFPL2 PRKD2 DNMT1 NOTCH1 ARHGEF12 HSPH1 TNFRSF12A IGSF3

Gene set: ITGB8
integrin, beta 8. This gene is a member of the integrin beta chain family and encodes a single-pass type I membrane protein with a VWFA domain and four cysteine-rich repeats. This protein noncovalently binds to an alpha subunit to form a heterodimeric integrin complex. In general, integrin complexes mediate cell-cell and cell-extracellular matrix interactions and this complex plays a role in human airway epithelial proliferation. Alternatively spliced variants which encode different protein isoforms have been described; however, not all variants have been fully characterized. [provided by RefSeq, Jul 2008] (NCBI Entrez Gene Database, 3696)
Link: https://ncbi.nlm.nih.gov/gene/3696
